Set: BRD-A83255679_-666_SW620_6.0_h_20.0_um
Species: Homo sapiens
Database: Harmonizome dataset LINCS L1000 CMAP Signatures of Differentially Expressed Genes for Small Molecules
Set type: small molecule perturbation
Association: gene-small molecule associations by differential expression of gene following small molecule perturbation
Measurement: gene expression by L1000 assay

Increased expression (44):
- ACTN1 (actinin alpha 1)
- SNX7 (sorting nexin 7)
- LYPLA1 (lysophospholipase 1)
- EGFR (epidermal growth factor receptor)
- CD24 (CD24 molecule)
- LUM (lumican)
- ZFAND5 (zinc finger AN1-type containing 5)
- HIF1A (hypoxia inducible factor 1 subunit alpha)
- NR2F1 (nuclear receptor subfamily 2 group F member 1)
- PAPSS2 (3'-phosphoadenosine 5'-phosphosulfate synthase 2)
- SLC7A1 (solute carrier family 7 member 1)
- HSPA1A (heat shock protein family A (Hsp70) member 1A)
- CHEK1 (checkpoint kinase 1)
- FERMT1 (FERM domain containing kindlin 1)
- TRIB1 (tribbles pseudokinase 1)
- PTGES (prostaglandin E synthase)
- CYCS (cytochrome c, somatic)
- SIK1 (salt inducible kinase 1)
- PSPH (phosphoserine phosphatase)
- ANXA3 (annexin A3)
- NR1D2 (nuclear receptor subfamily 1 group D member 2)
- TUFT1 (tuftelin 1)
- TOX3 (TOX high mobility group box family member 3)
- SOX9 (SRY-box transcription factor 9)
- MARCKS (myristoylated alanine rich protein kinase C substrate)
- LYZ (lysozyme)
- OAT (ornithine aminotransferase)
- ASNS (asparagine synthetase (glutamine-hydrolyzing))
- KRT17 (keratin 17)
- ATP6V1G1 (ATPase H+ transporting V1 subunit G1)
- THBS1 (thrombospondin 1)
- TPD52 (tumor protein D52)
- JCHAIN (joining chain of multimeric IgA and IgM)
- BCAT1 (branched chain amino acid transaminase 1)
- MTSS1 (MTSS I-BAR domain containing 1)
- 1060P11.3
- WFDC1 (WAP four-disulfide core domain 1)
- CPB1 (carboxypeptidase B1)
- GDF15 (growth differentiation factor 15)
- APBB2 (amyloid beta precursor protein binding family B member 2)
- GPX2 (glutathione peroxidase 2)
- STC2 (stanniocalcin 2)
- APOBEC3A (apolipoprotein B mRNA editing enzyme catalytic subunit 3A)
- UPP1 (uridine phosphorylase 1)

Decreased expression (24):
- PROM1 (prominin 1)
- NEFL (neurofilament light chain)
- HLA-DOB (major histocompatibility complex, class II, DO beta)
- TNFSF10 (TNF superfamily member 10)
- LOC100505650
- GLUL (glutamate-ammonia ligase)
- ELF5 (E74 like ETS transcription factor 5)
- CXCL14 (C-X-C motif chemokine ligand 14)
- H2BC8 (H2B clustered histone 8)
- AQP1 (aquaporin 1 (Colton blood group))
- ALDH9A1 (aldehyde dehydrogenase 9 family member A1)
- TXNIP (thioredoxin interacting protein)
- DLK1 (delta like non-canonical Notch ligand 1)
- NRN1 (neuritin 1)
- GNAS (GNAS complex locus)
- CD99 (CD99 molecule (Xg blood group))
- LMO2 (LIM domain only 2)
- CTSH (cathepsin H)
- SFRP1 (secreted frizzled related protein 1)
- ZNF586 (zinc finger protein 586)
- PCLAF (PCNA clamp associated factor)
- TCN1 (transcobalamin 1)
- SERPINF1 (serpin family F member 1)
- SERPINE2 (serpin family E member 2)
